Gene set: PIPOX
Species: Homo sapiens
Database: Harmonizome dataset LINCS L1000 CMAP CRISPR Knockout Consensus Signatures
Description: pipecolic acid oxidase.  (NCBI Entrez Gene Database, 51268)
Link: https://ncbi.nlm.nih.gov/gene/51268
Set type: gene perturbation
Association: gene-gene associations by differential expression of gene A following perturbation of gene B
Measurement: gene expression by L1000 assay

Increased expression (250):
SRGN, NUSAP1, KDM5D, RPS4Y1, NVL, CASP10, GJA1, FASN, JCHAIN, SIRT3, TMSB15A, CSTA, S100A2, DCXR, AQP3, EFEMP1, CENPE, EIF1AY, TMEM45A, PLK1, KIF20A, CCNF, DENND1B, MCM6, CHI3L1,
ARNT2, NFE2L2, POLE2, GIMAP4, FRZB, DLGAP5, PRPF4, NELL2, EMX2, TXNDC9, ACAT2, FAM234B, MEF2C, CHP1, S100A8, POLR2L, TGM2, STOM, DZANK1, CD40, ZNF395, MMP12, BIRC5, ENO2, MNAT1,
SPOCK2, SPINK5, MALL, ATP11B, DEGS1, CTSK, HPF1, IFITM1, RGS10, GINS1, SLC5A6, GLO1, SPON1, IFT57, ALOX5AP, DCTN3, TPX2, PLTP, ANOS1, TSPAN12, AEBP1, AURKB, PLGRKT, CS, LCN2,
ITGB3BP, COX16, PPA2, RTN1, LUM, SLC15A2, PSRC1, TPM4, MMP7, ITGAE, CEP15, KRT1, LAPTM5, CRIP2, S100A7, VPS72, DHCR24, MTRR, SCGB1A1, ASF1A, SUSD4, PIMREG, SDHAF3, CLEC2B, ASPM,
TMEM168, FRMD4B, UGT2B17, SLC6A8, CYB5A, NBL1, HLA-DQB2, PLA2G4A, OIP5, ARHGDIB, HLA-DQA1, TDP1, RPA2, PSIP1, HLA-DOB, LTF, CRABP2, NMU, SLC39A8, ACYP1, PTTG1, PTPRO, ECI2, ELF3, COPS4,
PAPOLG, BCL11A, TBC1D31, TIA1, GRAMD1C, RPA3, PRIM1, RCBTB2, PDE4B, CDC42EP4, AKR7A2, SELENBP1, TBC1D9, RHOH, LAMP3, BGN, RNASE6, TXN, FANCG, COBLL1, ACP3, STOML2, XPO7, UBE2C, NDUFB6,
HSD11B1, WFDC2, IL2RG, ADAMDEC1, FOXC1, CHEK2, MIA3, LPAR6, CCNA2, TRMT5, COL3A1, BCHE, PPP1CB, NXN, NUDT4, CLCA1, PNOC, HMGN2, SKP2, ELOVL5, DACH1, AKR7A3, EFNA5, GSTA4, PRKD3,
VTCN1, CA12, RRAS2, SRSF6, MFAP2, GAL, SIDT1, EAF2, MTERF3, CLC, VBP1, CRYM, RBM8A, TEX30, CEP70, SUB1, OLFM1, S100A9, DEPDC1, DCUN1D1, MSMO1, RIMS3, PDLIM3, PRG2, RUVBL1,
HIBCH, KRT5, MMP9, GOLPH3L, APPL1, CBFA2T2, HDHD3, ARHGDIA, CLEC5A, GEMIN2, UNC13B, SCNN1A, BPHL, PMS1, LMAN2L, BORA, SERPINI1, BBOX1, HMGB3, FBXO28, CELSR1, PAK1IP1, KIF11, NRN1, CD8A,
POLR3B, NEIL3, NUP107, AKR1B1, IPO13, ACACA, CD2, HSPA2, RARRES1, COG2, HSDL2, NNAT, TMEM106C, MZB1, FIG4, BPGM, KCNN2, JUND, POLB, HOPX, CXCL9, MAN1A2, HMGN4, FCGR2B, NT5DC2

Decreased expression (248):
BEX1, SFRP1, F3, S100P, PHLDA1, SPINK1, SERPINA1, DKK1, DHRS2, TENT5A, ZNF91, TFF3, FABP4, HSPA1A, TFF1, XIC, GOLGA8A, EGR1, PEG3, TFF2, GPC3, CXCL8, APOA2, PPIF, MGLL,
SMC1A, AZGP1, AHSG, MAGEA3, NEAT1, ATF3, AKR1C2, ETS2, PLK2, DLK1, CD36, RELB, TESC, CDKN1A, AREG, TM4SF1, LGALS3BP, FHL1, TNFRSF10B, PAK1, APOA1, MET, APOB, ASPH, EREG,
TICAM1, CST3, AMIGO2, KLF6, G0S2, CXCL5, LRRFIP1, KLF2, FGF13, SULT1C2, DUSP4, EIF2S3, ELF1, MAP1LC3B, AGT, TSC22D2, PROM1, HSD17B2, BRD2, MFAP5, AGR2, ACSL1, MX2, HMOX1, BMP2,
ADD3, ANKRD11, PLEKHB1, AKR1C3, SERPINB5, DDX21, RNF128, VCAN, STC2, F2RL1, CHMP4A, GPX2, GLIPR1, PSCA, KRT8, ATP2B1, COBL, CCL20, ANXA10, C3orf52, AFP, F5, APOD, ALB, TIMP1,
AKR1C1, ARHGEF40, GNA11, TCN1, POLR2D, ALCAM, TBX3, SOX4, RGS5, IRS1, MAGEA12, ISG15, CTSE, CNTN1, CARD10, PMAIP1, PPARG, ABCC3, IARS2, HSPH1, PLAAT3, CHRDL1, BTF3P11, CPE, MAFB,
KLF4, ANO1, SLC2A10, TOX3, NACC2, IGF1R, KRT18, MBL2, NUPR1, TSPAN8, CRYAB, IER5, XYLT1, GAREM1, HMGCS2, TIMP4, DCBLD2, MIR22HG, SPATA2L, F13A1, CFD, THBS4, PSMB10, EPS8, GADD45A,
GRIA2, ANXA3, MUC5AC, SCG5, DUSP3, RIPK2, DST, TNS3, SPTBN1, RRAGD, OXA1L, PNMA1, NTS, IL6, STK26, CLU, SAMD4A, ZBTB18, DYNC1LI2, CDH2, NT5E, NAP1L3, PDGFC, TLE4, TIPARP,
GNAI1, HEPH, MAPKAPK5, OAS3, INSR, VTN, ZMAT3, PICALM, CRISPLD2, KCNE4, CSNK1E, CDC50A, FGG, AMBP, DSP, SLC2A3, ZMYM2, FHL2, RAMP1, IQGAP2, CXCL2, ABAT, CLDN1, BTBD1, TNFAIP6,
SLC20A1, ZNF281, KCNK1, ELOB, ADIPOQ, PANX1, GPRC5B, RPS6KA3, CPVL, ETFB, LYN, FYN, PLK3, TLR4, PPM1H, ERBB2, ID2, LGALS3, PLLP, ADIRF, PAWR, MAP4K4, RNF13, INPPL1, BAG3,
CREBZF, SPATA20, WDR1, CXCL3, DYNLL1, ANXA4, TRIM22, MAGED2, UPP1, SLC19A2, ARL14, ZRSR2, TAF1D, OXTR, APOH, DPP8, MYRF, LAMA2, SDC4, SPAG9, JMJD6, SLCO3A1, EPCAM
